Gene list: Hexetidine
Species: Homo sapiens
Database: Enrichr library LINCS L1000 Chem Pert Consensus Sigs
Set type: genes differentially expressed after treatment with a drug or compound
Resource: https://maayanlab.cloud/sigcom-lincs/#/Download

Up-regulated or higher (247):
PLPPR4, PTN, ADCY1, CA12, RAB27A, CXCL13, ZMYM4, PCLAF, ELK4, NOS3, P2RX5, ISCA1, SPEG, RASGRP3, TENM1, VEGFA, PLOD2, CDC42EP3, MAF, LAMB1, ITIH3, TMEM176A, SPINK1, OPHN1, BLNK,
CCNB2, AIM2, FGL1, ARHGAP29, GSDME, SPRED2, SERPINI1, KCNJ16, AK5, GPRC5A, OLFM1, ACOX2, CA11, TMEM158, HSPA4, DHRS2, SV2B, FABP1, PRAME, GOLGA8H, RPS4Y1, PDLIM7, SYT1, TGIF1, CEMIP,
CXCL9, FHL1, RPS27L, RYBP, PCK2, SERPINA1, CCL19, SULT1C2, SNX7, TRIM2, RCAN2, VPS13C, MYO9A, EMP3, TNC, SNX10, IL7R, ATXN7, NDRG1, ICAM1, C1RL, CXCL11, ENO2, NEFM, PTRH2,
CPS1, ELK3, GALNT11, TBC1D9, SGCB, SNAP25, ZNF12, NIT2, ALB, STXBP2, KIT, SCD5, SMC1A, DEPP1, IGFBP1, SLC6A8, STAG3, ATP2B2, VSNL1, COL16A1, TGFA, OGDHL, RGS10, GSAP, SCG5,
SFRP1, ITGB4, RGS7, ADAMDEC1, STAT6, GABBR1, FAM162A, GTPBP8, CFB, GRIA2, COL4A5, AFP, PLXNA1, FAM8A1, SH3BGRL, SHTN1, CX3CR1, COPS2, GATM, FAT1, PRSS21, CAP2, CLDND1, L1CAM, EVI2A,
GSTO1, GREM1, BEX1, SLC35G2, CYP2C9, TMT1A, SHC1, PDE8B, RAD23B, EML3, SGK1, CHST2, CDK17, ADAM9, IGSF1, CCL20, LTF, APOB, NELL2, NUP85, SV2A, MICAL1, STK17A, FAXDC2, ZNF91,
TRMT11, PRP4K, SERPINE2, CACNA1A, PTK2, RNF128, STK39, FBN2, IPO13, WBP2, LMO2, SNX13, DENND1B, CALD1, TF, AHSG, PAX5, PDGFC, QSOX1, VDAC3, PIEZO1, LGALS3BP, TM2D3, ABAT, COL4A6,
GOLGA8A, CKB, RAB40B, CALR, C3, WASF1, LGALS2, SERPINA3, CSRP2, MET, TMEM176B, RTN1, PLAAT4, SALL1, TGM2, ELOVL2, EPB41L2, HMGCS2, EIF1AX, CXCL10, SCG2, IL13RA1, MAN1A1, ENTPD4, LMO3,
CPQ, SCG3, SCPEP1, TWF1, RCAN1, PEG10, UAP1, CA2, GALNT14, PRKACB, TRAPPC3, SLC35D1, LDHB, PPP1R1A, TNFRSF10B, FGF1, SERPINF1, ST6GAL1, MT1E, PRPS1, GALNT12, NSG2, DIO1, IGF2BP3, BACH1,
F3, AHNAK2, GPRASP1, UBQLN2, ARPP19, NR3C1, CAMK2N1, AKR7A2, ABCA2, APOC2, FTH1, APOM, LOXL2, CXCL14, SLCO4A1, A2M, TP53BP2, ARHGEF9, SLC38A1, FN1, CDK14, LAT2

Down-regulated or lower (242):
RUNX3, FOXG1, SCAND1, ADA2, FGFBP1, GNA11, KRT13, C5AR1, PAPSS2, SOX17, LMCD1, SPRR3, IFNAR1, NDNF, MYCL, INHBB, NR4A2, RNASE1, CHEK1, XPNPEP1, SLN, KLK8, NRP1, IL10RB, HPSE,
MYBPC2, E2F5, MMP12, HSPA1A, ATF4, SH3BP4, CLEC5A, CHODL, KLF6, CSGALNACT1, VWF, ALCAM, SERINC5, PUF60, IARS2, LGALS3, MID1, FUT8, IFITM1, SPEN, BMP7, RBP1, MMP19, IGFBP2, PKP2,
TGFB2, CYP4B1, EEF1D, CDC25B, MME, CRISP3, HPGD, CEACAM6, UCP2, MYL1, BGN, SPRR1B, EDN1, EFNB2, CASK, PTGER2, F2RL1, TMEM147, COL3A1, LAMP3, CYP17A1, ATP2A3, PIP5K1B, SGCG, TSPAN8,
SCNN1A, TYRP1, CLDN10, TNFAIP2, KLF4, CYB561, BIK, WASHC5, KLK11, DNALI1, SRPX2, DAPK1, SQLE, SLPI, BICC1, MYCBP, HBEGF, FBXO21, PTP4A3, GSTA4, CKM, MX1, MYOZ2, URI1, CASP10,
ANXA3, FZD10, LRIG1, RAB11FIP1, ING2, TMPRSS11E, S100A7, ALDOA, GATA6, HSPA2, G0S2, LYPD1, AGR2, MYL2, CD93, SPON1, IFI6, ENG, SERPINB5, FABP4, CFH, CEACAM5, FGF18, CDH17, TPPP3,
NRCAM, POLR2I, MMP3, AP2A2, CSTB, CRK, MYH2, TGFBI, UCHL1, TBX3, ALDH1A1, SIM2, ZW10, CALML5, MAN2B1, KDM5D, IL1R1, GALC, RGCC, LCK, LAPTM4B, CCDC69, FOSB, SLC39A4, CXCL5,
HMOX1, TTN, CXCL3, MNAT1, CYTL1, IGFBP4, TBCB, DPAGT1, CLIC5, DHCR24, DHCR7, GHR, PMVK, EDNRB, COX7A1, GMPR, ALDH3A1, COQ8A, RRAGD, CYP1B1, ACTA1, COMP, TACSTD2, KLHL41, PROM1,
PLAC8, MB, SPA17, CYP1A1, RNF167, TBC1D8, OSR2, PAWR, AAMDC, SCGB1A1, CYP11B1, SLC22A4, QKI, CEMIP2, NEDD9, KLK10, SLC12A2, SPATS2L, TNNC1, RYR1, CXCL6, MRPS16, PRR5L, GSTZ1, THBD,
MRPS28, LSP1, IL33R, LPL, SLC27A6, LXN, THBS1, NSG1, TENT5A, LY6D, CREB3L1, CCDC170, STAB1, TRAPPC6A, U2AF1, JAG1, ELAVL1, SPTBN1, ANO1, REG1B, CAPNS1, SORL1, MMP10, EIF1AY, SRPRA,
AOPEP, TSPYL5, CYB5A, MALL, RBMS1, CHFR, NLRP2, CYP11A1, CSRP3, APOBEC3A, GALNT6, KRT6A, WLS, TM4SF1, CYB5R1, FOXL2, IRX5
